CRCGN017_MCF10A.WT.HP_24H:M23
Homo sapiens, Harmonizome dataset Carcinogenome Chemical Perturbation Carcinogenicity Signatures

(3s,16r,17s)-17-acetyl-3-hydroxy-10,13-dimethyl-2,3,4,7,8,9,10,11,12,13,14,15,16,17-tetradecahydro-1h-cyclopenta[a]phenanthrene-16-carbonitrile 34.44 um perturbation at 24 h in MCF10A.WT.HP (Carcinogenome)

Set type: small molecule perturbation
Association: gene-small molecule perturbation associations by differential expression of gene following small molecule perturbation
Measurement: gene expression by L1000 assay

Increased expression (32):
ERO1A, ST3GAL5, SLC37A4, CCDC92, CNRIP1, TSEN2, PRKCH, CLNS1A, RPP38, NARS2, ALG8, AAMDC, ADRB2, CCDC85B, PKN1, THAP12, EMSY, GPATCH8, SLC29A2, FADD, MOK, SAC3D1, MEMO1, RSF1, UPK1B,
INTS5, BPIFA1, PRELID3A, BSPRY, RALA, TNIK, ATP5PO

Decreased expression (30):
- CNDP2 (carnosine dipeptidase 2)
- DNAJA3 (DnaJ heat shock protein family (Hsp40) member A3)
- GDF15 (growth differentiation factor 15)
- UFM1 (ubiquitin fold modifier 1)
- NSDHL (NAD(P) dependent 3-beta-hydroxysteroid dehydrogenase NSDHL)
- TARBP1 (tRNA guanosine 2 -O-methyltransferase TARBP1)
- COG2 (component of oligomeric golgi complex 2)
- MPC2 (mitochondrial pyruvate carrier 2)
- SGK1 (serum/glucocorticoid regulated kinase 1)
- MSMO1 (methylsterol monooxygenase 1)
- CLTB (clathrin light chain B)
- VDAC1 (voltage dependent anion channel 1)
- CRK (CRK proto-oncogene, adaptor protein)
- HEATR1 (HEAT repeat containing 1)
- ANKRD10 (ankyrin repeat domain 10)
- PSIP1 (PC4 and SRSF1 interacting protein 1)
- MYH3 (myosin heavy chain 3)
- BAD (BCL2 associated agonist of cell death)
- NLGN4X (neuroligin 4 X-linked)
- DEFB1 (defensin beta 1)
- WDR91 (WD repeat domain 91)
- ACTC1 (actin alpha cardiac muscle 1)
- PLTP (phospholipid transfer protein)
- CDK11A (cyclin dependent kinase 11A)
- PFN1 (profilin 1)
- RCL1 (RNA terminal phosphate cyclase like 1)
- MYBPC1 (myosin binding protein C1)
- SGSH (N-sulfoglucosamine sulfohydrolase)
- CXCL6 (C-X-C motif chemokine ligand 6)
- NCSTN (nicastrin)
